# TBX3 (DataSet_03_265)

Organism: Homo sapiens
Source: KnockTF
Method: differential expression after knockdown or knockout of a transcription factor or cofactor; direction is not given

Most changed genes, in the source's order (500):
CDC20, TOP2A, UHMK1, CDK6, MCFD2, ZNF252P, PRC1, EPDR1, TK1, GINS2, TMEM87A, HOXC8, NSA2, DDAH1, CEP55, SYT11, PTBP3, PHACTR2, EFCAB14, KIF20A, DHCR24, UBE2C, KIFC1, SH3KBP1, ASPM,
NTN4, FST, CCNB2, CCNA2, VWCE, TRIP13, CKAP2L, CDCA5, PBK, CNN2, NUSAP1, HMGCS1, TMEM106C, PURB, TMED10, SYNJ2BP, PAM, SNX27, UBE2A, ORAI1, CDKN3, HEG1, TTC9C, PDSS2, PPT1,
SACK1D, NCAPG, PAK2, CREG1, SLC7A14, DPY19L4, MRFAP1L1, EFNB2, DLGAP5, GXYLT1, PRR11, RPIA, MELK, TMEFF2, C2CD2, SPC24, ZNF271P, MED20, MRPL42, KIF20B, EIF1AY, SKP2, GBP1, ANLN, ZNF721,
TPX2, AURKA, AKTIP, DAZAP1, NEXN, ZNF426, LPIN1, SH3PXD2A, CKS2, SLC7A1, RNASET2, SPTY2D1, LPP, TTK, NT5E, RAB3B, RBM25, PTTG1, AURKB, PCMTD2, SUPT16H, PTTG3P, SLC4A4, ATP6V0E2, RAI14,
ANPEP, MCM5, BIRC5, EHD4, CUL4B, ZNF322, RAB22A, MYO5A, VAT1L, TOMM40L, UBE2T, DENND10, SCIN, BTG3, PARP1, UPF3B, ASB1, ANGPT1, ARHGAP19, JADE2, FHOD3, ZFAND3, DDX19B, NRAS, REEP2,
SLC1A1, ASF1B, TMEM14B, IFIT2, COQ3, THBS2, TRPV2, MBP, CBX5, ATG5, RACGAP1, IDI1, ZFP90, TACC1, RAPGEF2, AGO2, RIDA, MAP3K6, NUAK1, ADIPOR2, ATG4C, OPTN, FAM120A, NOC3L, CA12,
PPFIBP2, PTGES3, UHRF1, FAF2, LOC646214, RAD51AP1, BAZ1A, CHAF1B, CDCA8, STX16, CENPF, MCM6, TMEM62, RPS6KC1, YWHAG, ZNF91, HSPA2, NEMP1, TMEM109, STMN1, VPS37C, FABP3, SLC30A7, SKA2, MSANTD4,
CCBE1, FARS2, SLC25A13, ADH1A, GDF5, ZNF302, NSRP1, CUL5, SOX4, TOB2, ZNF146, SEC11C, ANKRD35, BTG2, FAM111A, FASN, SNRPA1, LYRM2, RPRD1A, CDCA3, CD46, TSC22D2, GSPT2, STK38, LSM3,
FEN1, ALKBH8, MYL9, ACOT7, ACTR6, RNF138, CPSF2, SUSD1, RRM1, TNPO3, CIPC, BARD1, YTHDF2, CYP2U1, TBX3, PLAT, LUZP1, HJURP, ERO1A, RAB11FIP3, RNASEH2A, DSTN, PLK4, MTHFD2, OIP5,
HSDL1, ENOPH1, TMSB15A, JTB, HMGB2, CSRP2, ECT2, ZNF614, MTR, ATP8B2, MCM3, COPS7B, UBAP2L, ENDOD1, FAM32A, CENPM, ZDHHC18, ZHX3, TMEM14C, GLIPR1, ZWILCH, KIF11, CAMK2N1, COX10, ZNF558,
ZNF106, PURA, PDE7B, SEMA3B, RNF20, GAS2L3, SNRPD1, PRKAB2, MED7, APOE, EBP, TBC1D9, ZNF35, TMEM167B, MFSD6, THBS1, CYP4V2, LSS, CMTM6, TIMELESS, SNTB1, TTF2, ZNF746, TACC3, SLC15A4,
COMMD8, ITGA1, USP14, NAP1L5, RHOB, PLA2G3, TUBA4A, KIF4A, JUND, KIF2C, GSTO2, WSB2, VGLL4, RNH1, WDR41, WDR54, KNTC1, EXTL2, LOC338758, SPRYD3, CNPY4, UBE2Q2, CCL2, RAD23B, ALDOC,
DDIT4, SLC41A3, MYPOP, BUB1, HIRIP3, RALB, LONRF1, MMD, MCU, STIL, CEP104, RBM23, BCL2L13, SERPINE1, CEP290, NLGN4Y, TTC19, WBP2, SAP30, RPN1, GDF15, CCDC14, GOLGB1, SCYL2, SEMA4F,
SHTN1, HECW2, UCP2, RHOU, GAS1, GRP, TPM4, MYLK, HDAC6, ACAT2, HLTF, ADCY9, KIF5B, FEZ1, TRIB2, MTHFR, ZNF260, ULBP2, KLF2, MBOAT2, MLEC, DUSP3, SECISBP2L, POFUT2, IFI27L2,
FGF2, LDB2, CEBPD, TAF1B, ASAP2, ANKRD34A, DEK, NES, LOC644936, GPR68, NEK1, SULF1, SMARCE1, ANKRD49, MICA, CTXN1, TMEM9, HMOX1, DENND5B, HOXC6, OLFML2B, CYB5R1, NEIL2, DUSP22, MCM4,
XPO1, TRAM1, ACTL6A, CRYAB, ZNF263, MYBL1, SAMD9L, ATXN1, GMNN, TPM1, ZEB2, CYP51A1, STX2, LYPD6, ALCAM, RGS4, MRPL23, GMFB, MBOAT7, TXNDC5, RNF112, MTMR4, CENPA, RSBN1, NOL9,
CSK, DHCR7, IGFBP5, MSMO1, KRTAP2-1, ELOVL6, EIF2S1, LMNB1, POLE2, CCNF, TCFL5, CLDN12, LAMTOR2, UBXN4, CENPT, MKKS, GDI1, RECK, MCM2, MAPRE2, GALNT6, UROS, TSPAN31, SPIRE1, TBL1X,
DIAPH2, LYRM7, MRPL50, PCYOX1L, ZNF583, SMC4, METTL15, DDIT3, SPIN4, CENPE, PPP1R12A, TMEM43, OTULIN, PHLPP2, BIVM, LRRFIP1, MVD, PANX2, ME1, ADCY3, PSRC1, KIF3B, F3, POLA1, TNS3,
NTM, CEP83, TENM4, MTMR6, RALBP1, TSKU, MRPS34, HOXD1, TMEM203, TRAPPC6B, BTN2A1, ST3GAL5, CCND3, ELOVL5, UBFD1, ANKRD11, SLC38A1, TIPIN, CDC5L, ARV1, ZKSCAN1, TPM3, LIMS2, MBNL1, VEZT,
TTLL7, ZNF467, FICD, RBMS1, CYB5A, ALKBH3, TGFB3, GINS3, UBE2D2, ZNF629, DOCK10, INPP4B, PCMTD1, UBA6, RGS20, BMP6, CH25H, CAP2, PPIL1, GOLM1, STT3B, NAV2, IRAK1BP1, SORT1, SLC25A46
